BRD-K39111395_-666_A375_6.0_h_10.0_um
Homo sapiens, Harmonizome dataset LINCS L1000 CMAP Signatures of Differentially Expressed Genes for Small Molecules

Set type: small molecule perturbation
Association: gene-small molecule associations by differential expression of gene following small molecule perturbation
Measurement: gene expression by L1000 assay

Increased expression (68):
DOK5, COMP, HMOX1, ARL4C, NIBAN1, HSPH1, MAOB, SLC7A11, ALOX5AP, CREB1, GLRX, TDP2, CSRP1, UCHL1, CLEC7A, SLC3A2, HSPA1A, IER5, DDIT3, NUPR1, RNASE1, ATP2B1, IGFBP6, JUN, GADD45A,
HBB, CCN5, GLIPR1, ASNS, FTH1, PAPSS2, DNAJB1, ATF3, SQSTM1, KRT19, RGS2, IFRD1, IFI27, GUSBP3, MAP7, ARHGEF2, VCAM1, DCN, HERPUD1, GUCY1A1, CDKN1A, CTSZ, ME1, SFRP4, COL1A1,
UGDH, DNAJB4, MAP1LC3B, CALD1, HMGCS1, ODC1, CD52, ITM2A, CLU, HSPA6, MMP9, DNAJB9, 1060P11.3, LSP1, AEBP1, TXNRD1, GCLM, SEL1L3

Decreased expression (44):
RFX5, MT1X, ADAM10, CTSC, BUB1, PRSS23, NR2F2, CHRDL1, CYP4B1, FGF13, TFDP1, SDC2, CSGALNACT1, SPTBN1, CENPA, MOK, TNC, SUCLG2, VSNL1, BEX1, CEMIP2, HSD17B4, STC1, CXCL1, IGFBP5,
PRAME, PLK1, KRT7, RARRES1, SFRP1, ITGB3, SH3BP4, KIF20A, TNS3, TIPARP, CENPE, COL9A3, MAN1C1, MAGEA3, STOM, MECOM, PPARG, S100A2, KANK1
